# TCPOBOP

Organism: Homo sapiens
Source: Enrichr library LINCS L1000 Chem Pert Consensus Sigs
Set type: genes differentially expressed after treatment with a drug or compound
Resource: https://maayanlab.cloud/sigcom-lincs/#/Download

Up-regulated or higher (247):
A2M, ABCC3, ABCC4, ACAT2, AFP, AGPAT5, AKR1B10, ALDH1A1, APBB2, AREG, ARFGEF1, ARG1, ARMCX2, ARSJ, ASCL1, ATP2A3, ATP6V1D, BASP1, BLNK, CA2, CALD1, CAMK2N1, CARD10, CAV2, CBX5,
CCL4, CCN6, CCNA2, CCNB2, CCNG1, CD19, CD200, CD27, CD38, CD79A, CD79B, CDH17, CDK14, CEACAM5, CENPU, CHD9, CHGA, CHIT1, CHMP4A, CIT, CLIP2, CLTA, COL8A1, CPE, CREB3L1,
CRISP3, CTR9, CXCL1, CYP3A5, CYTL1, DAAM1, DCAF10, DCHS1, DLK1, DPYSL3, EAF2, EIF1AY, EIF3F, ELOVL2, ENOPH1, EPHA2, EPHA3, EPHB2, EPS8, EREG, ETV1, F5, FASTKD3, FERMT1, FHOD3,
FKBP10, FOXF1, G0S2, G3BP1, G3BP2, GFRA1, GINS2, GMPR, GNE, GPD1L, GPR20, GREB1, GREM1, GRWD1, GSTA1, HIP1R, HMGCS2, HNMT, HSD17B2, IFRD2, IGF1R, IL1B, IL20RA, IMPDH2, INHBB,
IRS1, ISOC1, ITGA4, ITGA6, ITGB3, ITIH3, KANK1, KCNK3, KDELR3, KDM5D, KIF20A, KLHDC2, KLK11, LGALS4, LY6H, LYZ, MAN2A1, MAP7, MARCKS, MARCKSL1, MCF2L, MCM4, MGLL, MLANA, MMP10,
MPZL2, MSH2, MSMB, MTERF3, MUC16, MUC5B, MYBL1, MYO1D, NBN, NCOA2, NDC80, NDE1, NDUFB6, NME4, NPM3, NPR3, NR2F1, NRTN, OLFM1, OSBPL10, PAEP, PAX5, PCNA, PEG10, PER3,
PF4, PITX1, PKIA, PLEKHA5, PLXNC1, PNMA1, POU2AF1, PPBP, PRG2, PRKCA, PROM1, PSCA, PTPRN2, PXMP2, RAB27A, RAB40B, RABEP2, RGS1, RGS20, RGS5, ROBO1, RRM1, RTN1, RXYLT1, S100P,
SCG5, SCRN1, SDC1, SDC2, SELENOP, SEMA3A, SEMA3F, SERPINB3, SERPINB5, SERPINE2, SGK1, SHISAL1, SLAMF7, SLC22A4, SMTN, SORL1, SPARC, SPOCK1, SPRR1A, SPRR3, SPRY1, SPRY4, STK17A, STX1A, TBC1D16,
TCF21, TCN1, TFF1, TFF2, TFPI2, TFR2, TGFB1, TGFB1I1, TGFBR2, TLE4, TM9SF3, TMEM158, TMPRSS4, TNC, TOX3, TRIB2, TRIM24, TRIOBP, TRMT5, TSPAN3, TTC3, TUBB2A, TUFM, TXNDC9, TYMS,
TYRP1, UBR7, UCP2, UNC13B, UROD, VCL, VNN1, VPS35, VRK1, VWF, WASHC4, WDTC1, WFDC1, WWTR1, XYLT1, YWHAB, ZCCHC14, ZEB1, ZFP36L1, ZMIZ1, ZNF423, ZNF512B

Down-regulated or lower (247):
ABCA8, ABHD4, ADAMTS1, ADAMTS5, ADCY7, ADH1B, ADIRF, AKAP12, ALOX5AP, APOD, AQP1, ARPP19, ASNS, ASS1, ATF3, ATP1B3, ATP6V1B2, AZU1, BAG2, BECN1, BST2, C1S, CA4, CAPNS1, CASP8,
CBS, CCL18, CCL8, CCN3, CCR1, CD163, CD99, CDK6, CFD, CHIC2, CHPT1, CLDN7, CLDN8, CLDND1, CLEC3B, CLU, CNPY3, COL11A1, COL1A2, CPVL, CRIP1, CRK, CRYAB, CST3, CST6,
CTH, CTSC, CXCL14, CYB5R2, CYBRD1, CYP1B1, DAZAP2, DCN, DDIT3, DDIT4, DKK1, DNAJA3, DNAJB2, DNAJB9, DRC9, DSP, ECHDC2, EFEMP1, EFHD1, EGFL6, EIF2S3, ELANE, ELMO1, EML3, EMP3,
ENO2, EPCAM, ERBB4, F13A1, FASTKD5, FBLN1, FBLN2, FCER1G, FCGBP, FEZ1, FMOD, FNDC3B, FOLR1, FOS, FRY, G6PD, GABARAPL1, GANAB, GAS7, GLA, GLUL, GNAI1, GPI, GPM6B, GPRC5A,
GULP1, HBP1, HERPUD1, HILPDA, HLA-DQA1, HMOX1, HSP90B1, HSPA6, HSPE1, HTATIP2, IFI27, IFI30, IFI44L, IFI6, IFITM1, IFITM2, IGFBP2, IGFBP6, IL32, IL6, INSIG2, IRAK3, IRS2, ISG15, ITGB2,
KCTD5, KDM6A, KLF9, KRT18, KRT19, KRT7, KYNU, LAIR1, LCP1, LDOC1, LIMCH1, LMO4, LPAR1, LRIF1, LY6E, MAGEA3, MAGEA6, MAGEB2, MAOA, MARCO, MBOAT7, MGP, MICAL2, MKNK1, MLLT11,
MS4A4A, MSX1, MT1E, MT1F, MT1G, MT1H, MT1HL1, MT1M, MT1X, MT2A, MXI1, MXRA5, NAMPT, NCF2, NDRG1, NFATC3, NNMT, NQO1, NR0B1, NRN1, NTRK2, NUPR1, NXT2, OBSL1, OLFML3,
P4HTM, PDGFRA, PELI2, PGGHG, PLAAT3, PLCB1, PLEKHB1, PLPP2, PLTP, PMP22, POLR2I, POSTN, PRAME, PRSS8, PSAP, PSAT1, PSMD2, PTBP3, PTER, PTGIS, PTPRM, RAB11FIP1, RAB25, RAB9A, RARRES1,
RCAN1, RGS2, SCN3A, SCPEP1, SDC4, SERPING1, SERPINH1, SERTAD2, SESN1, SIAH2, SIGLEC1, SLA, SLC11A2, SLC1A1, SLC2A3, SLC39A14, SLC3A2, SLC5A6, SLC7A5, SLC7A7, SLCO4A1, SLPI, SPINT2, SQSTM1, STK26,
STXBP2, SULT1A1, SULT1A2, SYBU, TFPI, TGFBR3, TGIF1, THBS2, TMEM45A, TNFAIP2, TNFSF10, TNFSF13, TNXB, TPD52L1, TSC22D3, UBA1, UCHL1, VGLL4, VSIG4, VTCN1, XAF1, ZNF586
